Gene set: LJP006 BT20 24H-PD-0325901-0.04
Species: Homo sapiens
Database: Enrichr library LINCS L1000 Chem Pert
Set type: genes differentially expressed after treatment with a drug or compound
Resource: https://clue.io/

Up-regulated or higher (59):
- ALDOB (aldolase, fructose-bisphosphate B)
- MECOM (MDS1 and EVI1 complex locus)
- LIMCH1 (LIM and calponin homology domains 1)
- COL3A1 (collagen type III alpha 1 chain)
- MPZL2 (myelin protein zero like 2)
- IGL (immunoglobulin lambda locus)
- SULF1 (sulfatase 1)
- SLC2A5 (solute carrier family 2 member 5)
- PDZK1IP1 (PDZK1 interacting protein 1)
- TSC22D3 (TSC22 domain family member 3)
- UCP2 (uncoupling protein 2)
- NEDD9 (neural precursor cell expressed, developmentally down-regulated 9)
- RGCC (regulator of cell cycle)
- YPEL5 (yippee like 5)
- PLCB1 (phospholipase C beta 1)
- EFNA1 (ephrin A1)
- SCD (stearoyl-CoA desaturase)
- CFB (complement factor B)
- CXCL14 (C-X-C motif chemokine ligand 14)
- RHOBTB1 (Rho related BTB domain containing 1)
- ALOX5AP (arachidonate 5-lipoxygenase activating protein)
- TYROBP (transmembrane immune signaling adaptor TYROBP)
- HLA-DPA1 (major histocompatibility complex, class II, DP alpha 1)
- LYZ (lysozyme)
- MGP (matrix Gla protein)
- MSLN (mesothelin)
- MATN2 (matrilin 2)
- ABHD4 (abhydrolase domain containing 4, N-acyl phospholipase B)
- REG1A (regenerating family member 1 alpha)
- APOC1 (apolipoprotein C1)
- MMP7 (matrix metallopeptidase 7)
- PTPRC (protein tyrosine phosphatase receptor type C)
- HOPX (HOP homeobox)
- CEP15 (centrosomal protein 15)
- PDGFRA (platelet derived growth factor receptor alpha)
- RAB31 (RAB31, member RAS oncogene family)
- HLA-DRA (major histocompatibility complex, class II, DR alpha)
- SOCS2 (suppressor of cytokine signaling 2)
- POLD4 (DNA polymerase delta 4, accessory subunit)
- IFI30 (IFI30 lysosomal thiol reductase)
- CEBPA (CCAAT enhancer binding protein alpha)
- S100A8 (S100 calcium binding protein A8)
- FBP1 (fructose-bisphosphatase 1)
- FGFR2 (fibroblast growth factor receptor 2)
- NELL2 (neural EGFL like 2)
- ROBO1 (roundabout guidance receptor 1)
- TFF1 (trefoil factor 1)
- SLC4A4 (solute carrier family 4 member 4)
- GJA1 (gap junction protein alpha 1)
- CD74 (CD74 molecule)
- SEL1L3 (SEL1L family member 3)
- PSD3 (pleckstrin and Sec7 domain containing 3)
- FABP1 (fatty acid binding protein 1)
- CD93 (CD93 molecule)
- HLA-DRB1 (major histocompatibility complex, class II, DR beta 1)
- IPO13 (importin 13)
- POSTN (periostin)
- VTCN1 (V-set domain containing T cell activation inhibitor 1)
- HMOX1 (heme oxygenase 1)

Down-regulated or lower (30):
- FSCN1 (fascin actin-bundling protein 1)
- FABP5 (fatty acid binding protein 5)
- PHLDA1 (pleckstrin homology like domain family A member 1)
- CCND1 (cyclin D1)
- DUSP5 (dual specificity phosphatase 5)
- ACTN1 (actinin alpha 1)
- CD44 (CD44 molecule (IN blood group))
- CTNNAL1 (catenin alpha like 1)
- AKAP12 (A-kinase anchoring protein 12)
- GULP1 (GULP PTB domain containing engulfment adaptor 1)
- CAV1 (caveolin 1)
- DUSP4 (dual specificity phosphatase 4)
- MAGEA6 (MAGE family member A6)
- FOSL1 (FOS like 1, AP-1 transcription factor subunit)
- GADD45A (growth arrest and DNA damage inducible alpha)
- UAP1 (UDP-N-acetylglucosamine pyrophosphorylase 1)
- MED1 (mediator complex subunit 1)
- IER3 (immediate early response 3)
- CAV2 (caveolin 2)
- SLC20A1 (solute carrier family 20 member 1)
- PAWR (pro-apoptotic WT1 regulator)
- MAGEA3 (MAGE family member A3)
- YWHAE (tyrosine 3-monooxygenase/tryptophan 5-monooxygenase activation protein epsilon)
- CCN1 (cellular communication network factor 1)
- IGFBP4 (insulin like growth factor binding protein 4)
- CXCL13 (C-X-C motif chemokine ligand 13)
- DKK1 (dickkopf Wnt signaling pathway inhibitor 1)
- CD59 (CD59 molecule (CD59 blood group))
- ITGA6 (integrin subunit alpha 6)
- PPIF (peptidylprolyl isomerase F)
